Gene list: LJP008 A549 24H-Y-27632-10
Species: Homo sapiens
Database: Enrichr library LINCS L1000 Chem Pert
Set type: genes differentially expressed after treatment with a drug or compound
Resource: https://clue.io/

Up-regulated or higher (4):
ELANE, FN1, AQP3, RAP1GAP

Down-regulated or lower (7):
- PTN (pleiotrophin)
- MAFB (MAF bZIP transcription factor B)
- F3 (coagulation factor III, tissue factor)
- CLEC7A (C-type lectin domain containing 7A)
- MFAP5 (microfibril associated protein 5)
- FOS (Fos proto-oncogene, AP-1 transcription factor subunit)
- DCN (decorin)
